# TOX2

Organism: Homo sapiens
Source: CM4AI KOLF21J CRISPRi Gene Perturbation Atlas, Harmonizome

Up-regulated genes (222):
ABRA, ACE2, AGT, AGXT, ALDH16A1, ALDH3B1, ALDOB, ALG10B, ALK, AMT, ANGPT2, APBB1IP, APOC2, APOC4, ARL5C, ARMCX3, ARSJ, ART1, ASB4, ATP1A4, BCO1, BCR, BZW2, C19orf73, C1orf105,
C1orf232, CABP4, CATSPERQ, CCDC25, CCDC92, CCNA1, CCSER1, CD19, CD8A, CDSN, CEACAM21, CEMP1, CFAP299, CFAP52, CHRDL2, CNN2, COA8, COL20A1, COL22A1, COL7A1, COPS3, CRB1, CRISPLD2, CRTAC1, CST11,
CXCR2, CYB5R5, DEFB109B, DEUP1, DNAAF1, DNAJC28, DNAJC5B, DNAL4, DOK7, DPP6, DPRX, DRD2, EFCAB12, ERMN, ETFA, F2RL2, F2RL3, FAM107A, FAM117B, FAM171B, FAM181B, FBLN7, FETUB, FGF16, FGF17,
FGF9, FGL2, FLI1, FMOD, FOXA2, GALNT15, GALR2, GARIN6, GATA3, GHSR, GLIS2, GNAT3, GNG13, GPR108, GPR37L1, GRAPL, GRIA2, GUCA2A, H3-3A, H3C1, HLA-DQA1, HNF1B, HORMAD1, HPS5, HTR1B,
IL17B, IL22RA2, IL2RA, ITGAL, ITPKA, KCNJ9, KIF19, KIF7, KLHL1, LEP, LMX1A, LRR1, LRRC46, LRRC74B, LRRN4, LRRN4CL, LTB4R2, LY6G6D, LYNX1, MAEL, MAGED4, MANSC4, MCHR2, MCUB, MISP3,
MOB3A, MOS, MS4A3, MSMP, MT1A, MUC2, MYH2, MYT1L, NAP1L5, NHLRC1, NMBR, NMUR1, NOP10, NPFFR1, NPIPB8, NR0B1, NTSR2, NUPR1, OCM2, ODAPH, OR2A7, OR2B6, OTOP2, OXT, P3H1,
PCDHA3, PCDHB8, PCDHGA4, PCDHGB1, PDIA2, PGLYRP2, PHC3, PITX2, PLN, PLVAP, PNPT1, PRB1, PRG2, PSMC1, RABEP1, RGPD4, RNASE1, RNF148, RNF39, RS1, RTN4RL1, RUNX3, SAMD7, SCN10A, SCRT2,
SERPINA11, SEZ6L, SH2D1B, SH3GL1, SIX3, SLC22A7, SLC4A5, SLC6A20, SMIM23, SNX17, SOWAHB, SP5, SPAG6, SPDYC, SPRR2F, SRR, STARD3NL, TAS2R10, TAS2R8, TBX1, TCAP, TCEANC, TECTB, TEKT5, TERT,
TEX13A, TEX53, TMA16, TMEM100, TMEM139, TMEM255A, TMEM275, TMEM82, TNFSF12, TNS4, TSGA13, TTLL13, UBA52, UNC45B, VN1R1, XK, ZAR1, ZBTB39, ZFYVE21, ZGLP1, ZNF365, ZNF655
